labetalol-1550
Homo sapiens, Harmonizome dataset CMAP Signatures of Differentially Expressed Genes for Small Molecules

Set type: small molecule perturbation
Association: gene-small molecule associations by differential expression of gene following small molecule perturbation
Measurement: gene expression by microarray

Increased expression (98):
TBC1D22A, CD300A, RPS11, SLC6A8, GPSM3, CXCL8, CDKN1A, PIK3IP1, DDAH2, TPT1, ELK1, SLC2A3, CCL5, FCMR, ARHGEF10L, IFI6, MT1G, OAS1, HTRA1, SH3BP2, KLF13, CCL4, CCL2, S100A12, MT1E,
HECW1, PLIN2, MYL4, JUN, PRRC2B, RIN3, SAT1, GSR, SCAPER, TGIF1, IGSF6, GLI3, MT1H, BCL2A1, PTAFR, FN1, EDEM2, ACSL6, RGS13, S100A9, PCDH17, PLEK2, SH2B1, ARG1, RGS12,
FAM13A, MT1F, SPP1, MT2A, KLF6, SIDT2, BNIP3L, NR4A2, MT1HL1, CD86, DIP2C, APBA2, IRF7, SGK1, LINC00339, ENO2, GPNMB, MT1X, BPIFA1, PLCD1, TREM1, RGS16, HDAC5, IFI16, CYP4F12,
NDRG1, PLOD2, LRRFIP2, CYRIA, RGS1, SUGP1, TMEM158, S100A10, RAB20, ACVRL1, PCIF1, PPP2R5C, P4HA1, FTH1P5, NCF1C, MYO1C, RGS2, CCL20, HCAR3, KDM5A, PPP1R10, APOL2, DSE

Decreased expression (100):
- AARSD1 (alanyl-tRNA synthetase domain containing 1)
- ABL1 (ABL proto-oncogene 1, non-receptor tyrosine kinase)
- ABT1 (activator of basal transcription 1)
- ANKRD17 (ankyrin repeat domain 17)
- ANKRD27 (ankyrin repeat domain 27)
- ANKRD40 (ankyrin repeat domain 40)
- AP1G1 (adaptor related protein complex 1 subunit gamma 1)
- ARCN1 (archain 1 coat protein complex I subunit delta)
- ARFGAP1 (ARF GTPase activating protein 1)
- ARL2 (ARF like GTPase 2)
- ASCC3 (activating signal cointegrator 1 complex subunit 3)
- ASL (argininosuccinate lyase)
- BCL7B (BAF chromatin remodeling complex subunit BCL7B)
- BDH1 (3-hydroxybutyrate dehydrogenase 1)
- C8orf33 (chromosome 8 open reading frame 33)
- CBS (cystathionine beta-synthase)
- CDC73 (cell division cycle 73)
- CEBPA (CCAAT enhancer binding protein alpha)
- CEP85 (centrosomal protein 85)
- CHEK2 (checkpoint kinase 2)
- CLTCL1 (clathrin heavy chain like 1)
- CPSF4 (cleavage and polyadenylation specific factor 4)
- CRYZL1 (crystallin zeta like 1)
- DCTPP1 (dCTP pyrophosphatase 1)
- DDX10 (DEAD-box helicase 10)
- DHDDS (dehydrodolichyl diphosphate synthase subunit)
- DIXDC1 (DIX domain containing 1)
- DNAJB6 (DnaJ heat shock protein family (Hsp40) member B6)
- DOLPP1 (dolichyldiphosphatase 1)
- ELANE (elastase, neutrophil expressed)
- FABP5 (fatty acid binding protein 5)
- FKBP2 (FKBP prolyl isomerase 2)
- FKTN (fukutin)
- FTSJ3 (FtsJ RNA 2'-O-methyltransferase 3)
- GALT (galactose-1-phosphate uridylyltransferase)
- GANAB (glucosidase II alpha subunit)
- GEMIN6 (gem nuclear organelle associated protein 6)
- GET3 (guided entry of tail-anchored proteins factor 3, ATPase)
- GNL3 (G protein nucleolar 3)
- HSPBAP1 (HSPB1 associated protein 1)
- IARS2 (isoleucyl-tRNA synthetase 2, mitochondrial)
- INPP5E (inositol polyphosphate-5-phosphatase E)
- INTS9 (integrator complex subunit 9)
- ITPA (inosine triphosphatase)
- KCNN2 (potassium calcium-activated channel subfamily N member 2)
- KCTD5 (potassium channel tetramerization domain containing 5)
- LACTB2 (lactamase beta 2)
- LAMP5 (lysosome associated membrane protein 5)
- LBR (lamin B receptor)
- LGR4 (leucine rich repeat containing G protein-coupled receptor 4)
- LPCAT1 (lysophosphatidylcholine acyltransferase 1)
- LSM7 (LSM7 homolog, U6 small nuclear RNA and mRNA degradation associated)
- LTN1 (listerin E3 ubiquitin protein ligase 1)
- MCAT (malonyl-CoA-acyl carrier protein transacylase)
- MCCC1 (methylcrotonyl-CoA carboxylase subunit 1)
- MCM9 (minichromosome maintenance 9 homologous recombination repair factor)
- MCRS1 (microspherule protein 1)
- MPV17 (mitochondrial inner membrane protein MPV17)
- NAA50 (N-alpha-acetyltransferase 50, NatE catalytic subunit)
- NIPA2 (NIPA magnesium transporter 2)
- NIPSNAP2 (nipsnap homolog 2)
- NUCLEOLIN (nucleolin multifunctional protein)
- NXF3 (nuclear RNA export factor 3)
- ORC2 (origin recognition complex subunit 2)
- P2RY2 (purinergic receptor P2Y2)
- PAFAH1B3 (platelet activating factor acetylhydrolase 1b catalytic subunit 3)
- PARP1 (poly(ADP-ribose) polymerase 1)
- PCDHGB5 (protocadherin gamma subfamily B, 5)
- PDSS1 (decaprenyl diphosphate synthase subunit 1)
- PFKFB3 (6-phosphofructo-2-kinase/fructose-2,6-biphosphatase 3)
- PIGT (phosphatidylinositol glycan anchor biosynthesis class T)
- PRDM13 (PR/SET domain 13)
- PRKAG1 (protein kinase AMP-activated non-catalytic subunit gamma 1)
- PRMT3 (protein arginine methyltransferase 3)
- PRPF39 (pre-mRNA processing factor 39)
- PSAT1 (phosphoserine aminotransferase 1)
- PTGES2 (prostaglandin E synthase 2)
- PWP2 (PWP2 small subunit processome component)
- RCC1L (RCC1 like)
- RPL23AP32 (ribosomal protein L23a pseudogene 32)
- RRN3 (RNA polymerase I transcription factor RRN3)
- RWDD2B (RWD domain containing 2B)
- SLC29A2 (solute carrier family 29 member 2)
- SLC39A4 (solute carrier family 39 member 4)
- SMNDC1 (survival motor neuron domain containing 1)
- SPDL1 (spindle apparatus coiled-coil protein 1)
- TEFM (transcription elongation factor, mitochondrial)
- THBS4 (thrombospondin 4)
- TJP2 (tight junction protein 2)
- TOPORS (TOP1 binding arginine/serine rich protein, E3 ubiquitin ligase)
- TRAPPC2L (trafficking protein particle complex subunit 2L)
- TRIM28 (tripartite motif containing 28)
- TWNK (twinkle mtDNA helicase)
- WDR18 (WD repeat domain 18)
- WDR70 (WD repeat domain 70)
- XPO1 (exportin 1)
- ZMYM3 (zinc finger MYM-type containing 3)
- ZNF573 (zinc finger protein 573)
- ZNF767P (zinc finger family member 767, pseudogene)
- ZZZ3 (zinc finger ZZ-type containing 3)
